Rnaseq Analysis Nr0B1 Lof GSE89569 4
Homo sapiens, Enrichr library RNAseq Automatic GEO Signatures Human

Study: GSE89569
Set type: genes differentially expressed between conditions of a GEO RNA-seq study

Up-regulated or higher (250):
GPRIN3 PDK1 PDLIM5 IGFBP3 PBXIP1 RPS27L JCAD PDE4D ISG20 OLFM1 EGR1 DUSP4 CH507-42P11.8 NR4A2 CHL1 LRATD2 NCOA7 EEF2 ARRDC2 EDA2R IRS2 PGK1 PTPRM PTP4A1 PITPNC1
CXCL8 LRRC75A SERPIND1 RRM2B SLC7A2 BTG1 ACTA2 PHLDA3 NBR1 MEF2D CREM VPS13C RHOB RAB5B PLAT SLC38A2 P3H2 SESN1 LGALS3 DLG2 PYGB NDRG1 TFPI JUNB FDXR
CLU SOX4 TP53INP1 SLC2A13 FOXC1 PRKAA2 ITPRID2 BNIP3 MTCH1 CD55 DYNC1H1 KDM5B DUSP5 LYPD1 PSAP TNFRSF10B FAM107B EIF3L TRIB3 MKNK2 BDNF PAPPA SEMA3D TNRC18 ZBTB41
TUBB4A ZMAT3 VAT1 CCDC68 PLA2R1 KLF4 ITM2C TM4SF1 RPL13A APLP2 JUP PXDN ERRFI1 SLC16A6 NR4A3 RAPH1 GLRX GNAS SEZ6L2 ADSS1 DGKD ANGPTL4 PDE3A BHLHE40 FOXQ1
LRP10 STAT3 B4GALT1 PLEKHG2 PIK3R1 RETREG1 PPP1R3C FURIN AMDHD1 SDC2 SLITRK4 FNDC3A ZBTB38 ASNS SLC6A6 ETV4 SESN2 GRAMD1B COL5A2 BTG2 CUL4A CHGA CTH CYFIP2 PLAUR
SPIRE2 TBXT ITGB4 TNFAIP3 GRN HBP1 P4HA2 MARK4 RFK YBX3 SMOC1 NAV2 CAVIN2 ARRDC4 SLC39A8 COBL ABCA8 TMEM144 SAT1 CDKN1A SHC4 HEXA MXD4 VGF PLTP
EIF4B HVCN1 EID1 SLC16A4 IL6 TIMP1 MIMS2 SERINC1 BZW1 RPS16 SOX9 AEN WARS1 ENC1 SPOCK1 CTSL SLC2A3 NEU1 ERGIC3 NCOR2 FZD4 ADGRD1 PAG1 SPX PDE4B
CTSD PSD3 NEDD9 TOB1 PLXNB2 TXNIP DUSP1 ANKH SMOX SOCS3 STC1 EPHA4 RPL3 CITED2 SCARA5 C3orf49 GADD45A NR4A1 TMBIM6 SLFN5 MVP FOSL2 SH2D2A PJA2 GASK1B
GPRC5A S100P PTPN14 GDF15 VGLL4 NBEAL1 CALM1 AHNAK2 SRGN WBP2 ESM1 SLC4A11 GABARAPL1 KCNE4 SERPINB1 OSBPL5 MAFK PRICKLE1 IDH1 GALC TENT5A PAK3 KRT19 ASS1 NTPCR
MXI1 IGFL2 SLC9A3 DUSP6 TSC22D1 IGBP1 MDM2 SLC25A6 ITPRIP PHLDA1 DOC2B NCAM1 PRKAR1A TSC22D3 CCNG1 ALDOC RAB31 MOAP1 EEF1A1 CASP9 SERPINB11 CHMP1B BNIP3L NOP53 MIDN

Down-regulated or lower (250):
CDCA3, TIMCC, FIRRM, WDR77, CDC45, TAX1BP3, LRR1, ATP5MC1, NCEH1, CIP2A, CTPS1, CCNB1, HSP90AB1, JPT1, CBX3, STRA13, SLC29A1, CCN1, HIRIP3, CALU, HAT1, KIF11, HNRNPK, AXL, TCOF1,
HNRNPA2B1, HMMR, DHFR, KPNA2, HNRNPR, DNMT1, TRA2B, RAD54L, CDK1, SRSF1, PKMYT1, NUSAP1, ISG20L2, UHRF1, ITGBL1, HNRNPAB, EIF3J, KPNB1, MSRB3, CDC25B, PSMC3IP, DNAJC2, PRC1, LMNB2, FTSJ3,
FAM111B, ERLIN1, TNS3, CKAP4, TOP2A, RAI14, FEN1, IQGAP3, TRIP13, KNTC1, RDX, MELK, FBN2, TUBB, SMC3, GINS4, CCAR1, PSME3, SPAG5, MCMBP, SMC2, KRT18, HMGB1, HMGN2, GPATCH4,
SRSF7, LOXL2, NES, DNAJC9, CACYBP, MRTO4, MAT2A, PTMA, MYO19, DHX9, TFDP1, CD44, DTL, CDC6, CKS1B, MCM6, CHAF1B, SKA3, TSPAN15, PFN2, MCM10, CDCA7, DEGS1, MEST, TUBB4B,
AURKB, TUBA4A, CDC42EP3, NOP58, HNRNPC, BUB1, NUP62, PBK, CCND3, ERCC6L, SERBP1, CEP78, HSPA8, NUP88, PA2G4, GINS1, WDR76, TJP2, EIF5B, RRM1, ASF1B, PPM1G, CEP55, ARHGAP11A, ILF2,
FBXO5, H2AX, PAGR1, MLEC, KRT80, MTHFD1, FBN1, DSTN, ORC1, EIF5, LRRC59, EXO1, DEK, PRIM1, EBNA1BP2, HNRNPU, HNRNPH1, COTL1, FKBP5, MCM8, TFRC, CDCA4, TCF19, UBE2C, SNW1,
STMN1, RFC2, NASP, CENPI, RRM2, KIRREL1, SMC1A, MCM7, ANLN, SEPTIN7, FANCI, PCNA, MCM4, CHORDC1, NUP107, USP1, E2F8, SPC25, XRCC2, HSPE1, MMP1, SPC24, SSRP1, RFC5, CDC20,
HSPA1A, NCAPH, CDCA5, PNPT1, MCM2, TIMELESS, GINS2, SRSF2, SPDL1, MCM3, PTGES3, TARDBP, PSMG1, ZWINT, HSP90AA1, TUBA1B, HSPA1B, BRCA1, CSE1L, MYBL2, TUBA1C, CDK4, MSH2, CDH19, DOCK10,
POLA2, JPT2, POLE3, DKC1, EIF4A3, YWHAE, SMC4, NT5DC2, DYNC2I2, CBX1, TPM3, DDX11, DYNLL1, TUBG1, DNAJA1, SACK1D, FOXM1, SHCBP1, NCAPG2, HSPA5, RBM3, TK1, MSH6, SAPCD2, ID3,
SNRPD3, TUBB3, BIRC5, UBE2T, CTSC, TPX2, NOP56, FANCD2, RCC1, COL3A1, BCCIP, ATAD2, CCNA2, GGCT, DSN1, RANBP1, TYMS, ZWILCH, CDK2, SEPTIN11, NUCLEOLIN, E2F1, RRP7A, UNG, H2AZ1
